Organism: Homo sapiens
Source: Enrichr library LINCS L1000 Chem Pert
Set type: genes differentially expressed after treatment with a drug or compound
Resource: https://clue.io/

Up-regulated or higher (61):
- BAX (BCL2 associated X, apoptosis regulator)
- HLF (HLF transcription factor, PAR bZIP family member)
- COL6A3 (collagen type VI alpha 3 chain)
- CLINT1 (clathrin interactor 1)
- CTRB2 (chymotrypsinogen B2)
- CLASP2 (cytoplasmic linker associated protein 2)
- EIF1AX (eukaryotic translation initiation factor 1A X-linked)
- AOX1 (aldehyde oxidase 1)
- APMAP (adipocyte plasma membrane associated protein)
- AK2 (adenylate kinase 2)
- GTF3C1 (general transcription factor IIIC subunit 1)
- DAG1 (dystroglycan 1)
- CHRDL1 (chordin like 1)
- CA12 (carbonic anhydrase 12)
- BATF (basic leucine zipper ATF-like transcription factor)
- HLA-DRA (major histocompatibility complex, class II, DR alpha)
- FBXO24 (F-box protein 24)
- PNLIPRP2 (pancreatic lipase related protein 2 (gene/pseudogene))
- GNB1L (G protein subunit beta 1 like)
- ARHGAP28 (Rho GTPase activating protein 28)
- CLN5 (CLN5 lysosomal BMP synthase)
- SLC25A46 (solute carrier family 25 member 46)
- CDC20 (cell division cycle 20)
- ENPP1 (ectonucleotide pyrophosphatase/phosphodiesterase 1)
- ITGA5 (integrin subunit alpha 5)
- FRS2 (fibroblast growth factor receptor substrate 2)
- TMEM230 (transmembrane protein 230)
- EPHA3 (EPH receptor A3)
- DPM2 (dolichyl-phosphate mannosyltransferase subunit 2, regulatory)
- ALDH3A2 (aldehyde dehydrogenase 3 family member A2)
- APEH (acylaminoacyl-peptide hydrolase)
- CDK16 (cyclin dependent kinase 16)
- ACAA2 (acetyl-CoA acyltransferase 2)
- DLGAP4 (DLG associated protein 4)
- GNAQ (G protein subunit alpha q)
- CREBL2 (cAMP responsive element binding protein like 2)
- DPM3 (dolichyl-phosphate mannosyltransferase subunit 3, regulatory)
- HLTF (helicase like transcription factor)
- CACYBP (calcyclin binding protein)
- AKR1C1 (aldo-keto reductase family 1 member C1)
- GNB5 (G protein subunit beta 5)
- ATXN1 (ataxin 1)
- DSG2 (desmoglein 2)
- AP3S2 (adaptor related protein complex 3 subunit sigma 2)
- EPAS1 (endothelial PAS domain protein 1)
- DEXI (Dexi homolog)
- CBFA2T2 (CBFA2/RUNX1 partner transcriptional co-repressor 2)
- AGL (amylo-alpha-1,6-glucosidase and 4-alpha-glucanotransferase)
- PPP2R5D (protein phosphatase 2 regulatory subunit B'delta)
- GAR1 (GAR1 ribonucleoprotein)
- ELP4 (elongator acetyltransferase complex subunit 4)
- GGA2 (golgi associated, gamma adaptin ear containing, ARF binding protein 2)
- ANXA2P2 (annexin A2 pseudogene 2)
- CCL17 (C-C motif chemokine ligand 17)
- NOTCH1 (notch receptor 1)
- AP1S1 (adaptor related protein complex 1 subunit sigma 1)
- CDC14B (cell division cycle 14B)
- CASP10 (caspase 10)
- ITGA7 (integrin subunit alpha 7)
- HOOK2 (hook microtubule tethering protein 2)
- AMOT (angiomotin)

Down-regulated or lower (29):
- KRT5 (keratin 5)
- ITFG2 (integrin alpha FG-GAP repeat containing 2)
- HRH3 (histamine receptor H3)
- ANGPT2 (angiopoietin 2)
- CNOT8 (CCR4-NOT transcription complex subunit 8)
- KCND3 (potassium voltage-gated channel subfamily D member 3)
- ARSD (arylsulfatase D)
- DCUN1D4 (defective in cullin neddylation 1 domain containing 4)
- MVB12B (multivesicular body subunit 12B)
- ANK2 (ankyrin 2)
- RHOV (ras homolog family member V)
- HMOX1 (heme oxygenase 1)
- CAD (carbamoyl-phosphate synthetase 2, aspartate transcarbamylase, and dihydroorotase)
- JAKMIP2 (janus kinase and microtubule interacting protein 2)
- GYG2 (glycogenin 2)
- BMP15 (bone morphogenetic protein 15)
- APOA1 (apolipoprotein A1)
- FOXG1 (forkhead box G1)
- PODNL1 (podocan like 1)
- REX1BD (required for excision 1-B domain containing)
- MTERF3 (mitochondrial transcription termination factor 3)
- DR1 (down-regulator of transcription 1)
- ADI1 (acireductone dioxygenase 1)
- LINC00339 (long independently transcribed non-coding RNA 339)
- DDX60 (DExD/H-box helicase 60)
- CD320 (CD320 molecule)
- AP3D1 (adaptor related protein complex 3 subunit delta 1)
- ISL1 (ISL LIM homeobox 1)
- OLA1 (Obg like ATPase 1)

Gene set: CPC016 A549 24H-rs 504393-10.0
